Organism: Homo sapiens
Source: Harmonizome dataset CM4AI KOLF21J CRISPRi Gene Perturbation Atlas
Set type: gene perturbation
Association: gene-gene perturbation associations by differential expression of gene A following perturbation of gene B
Measurement: gene expression by RNA-seq

Increased expression (553):
SSH3, ATP2B2, WDR25, PROSER2, GNPDA2, C1QTNF3, ZNF391, COG7, RUNX2, DVL2, HOOK2, CEP131, CCBE1, LACTB, ALDOC, EXOC7, NTS, KNSTRN, TBC1D30, PRTG, RASGRF2, EML1, FAM219A, NT5DC3, NBPF19,
DEPDC4, POLR2M, MANSC1, ERV3-1-ZNF117, SLC5A3, NTRK3, PIGT, CFHR3, CDH4, SLC25A51, MRPL49, TTYH1, RAB4B, RFX8, ERICH2, DDIT4L, ZBTB10, CREBL2, FRMPD4, S100A16, TCTN2, PTPRG, IL1RAPL2, ZNF707, MAPK8IP3,
BOLL, PSTK, NECAP1, VPS50, RIPOR3, ABCA3, PLEKHM1, RAPGEF6, HLA-DMB, PNKP, FKBP14, ITPRID1, NCEH1, DHRS12, PPP1R2, MPI, IQANK1, MINK1, SYNGR3, MEAF6, C17orf114, FERRY3, ZNF696, FHOD1, WHAMM,
ANKRD46, ITPRIPL1, CGAS, RGS16, TSPYL4, HAPSTR1, LRGUK, DYNC2LI1, MED15, ZNF836, FAM185A, SPTSSB, BAZ2A, ZNF780A, DDIAS, FAM184B, MRPS18B, POLR2J3, P3H2, PKD2, GLE1, EFNA4, BRAP, BAG1, IFRD1,
SGCE, LGR6, NAB1, GLS2, TRIM36, NR3C1, LGI2, NUDT13, ZNF19, CDH7, AKR1C3, WDR83, CYB5R1, CYTL1, DNER, ALOX12, AGMAT, A4GALT, ZFYVE1, PLAGL1, C1orf50, CD1D, MOCS3, FBXL6, CCNB1IP1,
ATP8B3, FAM89B, CORT, KIF27, ANKRD24, MN1, ASCC2, NEU3, SLC30A3, KAT5, PRODH, MLST8, FBXW9, TCL1B, SLC16A9, SLC16A3, ASPG, CROT, ZNF610, PCDH1, ATF5, PARM1, UBE2U, CRY2, TDRD7,
TNFAIP1, TRIM72, CCDC85A, ARHGAP31, UBA7, PPP1R1B, G6PD, TMEM151B, RAB19, FOXA3, SYDE1, TRIM17, POPDC1, PRICKLE3, SLC39A3, SLC25A46, C1orf198, METTL25, SHC2, FN3KRP, ACCS, SLCO1B1, VSTM2B, GSTM4, RGPD2,
SREBF1, MNT, BEST1, FMO3, PDS5B, MAN1C1, AK6, TUBGCP5, ST6GALNAC4, NCKIPSD, CLEC10A, ZNF77, ZNF74, CPS1, MACROH2A2, PKD2L2, SLC2A4, ANO9, HNF1B, CDC42BPG, TMEM170A, TBC1D2, HSPA12B, ADORA2B, HSPA4,
EMILIN2, VASN, TONSL, LMNTD2, ANO8, INTS14, BABAM2, SHISAL2A, H4C5, LINC02798, H2BC4, WHR1, OR56B2, DRC9, DRC4, DORIP1, DRC11, SPMIP9, SPMAP2L, MINDY4B, TMEM269, NPIPB2, ODAD1, H3C1, LINS1,
ATP23, PRXL2C, PCNX3, RUBCNL, CRACDL, SLC66A1, CCDC191, INTS6L, H2BC11, PPP1R15A, TOX2, TGOLN2, HINT3, ZDBF2, CYREN, TMEM229B, ZNF432, ACOT1, LCMT2, PXDNL, WSCD1, IFIT1, BBS9, ZSWIM8, SPSB3,
ZNF177, CPNE9, PRTFDC1, ABCC3, ENPP2, ENPP3, SLFN13, SIX5, KDM3A, SMOC1, SLC22A17, ARHGDIB, MDP1, KLF15, CLIP3, PAK4, PRR3, NYNRIN, ZNF860, CACNG2, CACNG4, NPIPB11, BCKDHA, SOCS6, ABHD13,
ARFIP2, PACSIN3, PNPLA6, CCDC126, PRR16, C1QL3, KCNG1, CYB561A3, HEMK1, TEK, S1PR2, ZNF579, INAFM1, NHLRC4, TLR3, UBXN6, MYH11, ESR2, SLC35A2, DOCK2, SEL1L, GABRR2, HSD17B8, CBX6, KDF1,
TBC1D9B, CDH10, CDH15, OTUB2, NPTN, POLR3A, OLFML1, LUC7L, TMEFF2, HESX1, NFATC1, NANOGP8, PCDH10, NRIP2, ABHD12B, SORCS2, MUC19, ZNF428, SFR1, SHISA4, CRHR1, CLDND2, ENTPD4, JAK3, JAKMIP3,
KDM7A, PLA2R1, ZFAND2B, LPCAT1, RFX2, NID2, BRD8, PKD1, GLYATL2, FNDC4, RINL, ACOX3, GAL3ST4, COPS7A, DAPK3, JAKMIP1, TIGD3, CDHR1, RNFT1, ZNF785, RPP40, MYPOP, NR2C2AP, AARSD1, MAPKBP1,
C12orf60, FAM50B, MPV17L, KRT7, GJC2, KCTD13, KCTD15, LGALS14, GSC2, DPH2, PAH, FLRT1, CKMT1B, BCL2L10, LHX4, SLC38A7, ZNF490, SCN1B, EFCAB10, TPD52L2, PATL2, PLA2G3, PCDH20, AHRR, ADCY6,
HDDC2, SPATA18, DAGLA, SRCIN1, ABLIM3, RTN1, ZNF658, RAPGEF3, CTSZ, PDP1, ANKMY1, ANKMY2, C2orf42, ILDR2, RELN, KLK5, RHBDL3, ZNF595, CYP27A1, BMPER, GALNS, C8orf82, SHARPIN, BEAN1, ABCB1,
GNE, USP19, CYP4X1, INTS12, AGAP9, PLD6, RASL11A, MLXIPL, RIPPLY3, PLCL1, MXRA8, RNASEH2A, MAOB, SLC22A23, ANGPTL3, IFI27, KAT2B, ADAMTS13, MAFA, OGFOD2, ZNF485, CEP41, RUMY2, TMEM222, EFR3B,
MICB, MICA, RDH16, MED9, DDX51, DTNBP1, SIAE, KLHL22, SGMS2, ZNF396, WDR24, VIPR1, CTDSP1, MAP4K3, CLEC2L, DCST2, DHRS7, SHKBP1, PVALB, ABCA2, LEMD2, DERL3, TPP1, DNAAF3, GSTT2,
CDK15, MMP28, PTCD2, GPAA1, ROGDI, MRO, SLC22A9, GABARAP, MARVELD1, MAST1, IL23A, NKD1, ENC1, VEGFB, SLC38A4, GPR153, SLC2A10, HIRIP3, ARHGEF28, STEAP3, COQ6, NTNG2, ZKSCAN4, SSUH2, TNRC18,
FBXO33, ZNF536, LCP2, C4orf33, MXD3, SULT1C4, ZBED8, FBXO36, IRF2BP1, ARMCX5, HHIP, TMEM54, ZNF674, OMG, IER5L, ACSM3, ALDH1L1, CMTM3, CMTM2, EPX, ZNF471, TMEM74B, APOM, PM20D1, BAIAP2,
DACT2, TTC32, SLC22A5, INPP5J, ADAM28, SLC19A1, TFAP2E, NDUFAF1, PDGFB, ANKRD9, ZFYVE19, CACNA2D2, WFDC10B, C22orf15, NXF1, PIK3R2, FES, SLC61A1, TUSC2, SPON1, SMYD5, PHLDA2, TRUB2, HNF4G, FIGNL2,
TRIM46, C8orf34, TMEM242, CSRP2, COG1, MSN, HIP1R, MFSD12, MTUS2, TTC7A, ISM1, GINS3, CHRNA5, SLC30A1, CYB561D2, IER3IP1, DHX16, CLIC6, NXT2, USHBP1, UBAC2, SETD5, PRDX1, H1-0, KIF23,
SPRED2, CCT8, ZNF146

Decreased expression (202):
TRIM59, UFL1, IGSF8, ABTB2, MYBBP1A, CDC23, UTP4, MYCBP, ZNF66, CAPN2, PGM3, SURF4, BIVM, TERF2, XRN1, TIMELESS, ZW10, PDCD4, RSAD1, SURF1, ZNF813, SRSF4, PPM1F, HSPA2, STARD3,
TMEM38A, RAD1, SNAP47, MTG2, LPAR3, INCENP, EIF4E3, WDR74, TRIM26, HDX, ECSCR, SHFL, MPP2, PKMYT1, GABRA5, RITA1, CHD3, TTC8, SMUG1, CRBN, FARSA, PMS2, RNF152, FEM1A, MYBL1,
AXIN1, PLEKHG3, PRSS23, ANKRD29, CORO7, AS3MT, NMRAL1, DOP1B, SLC52A3, CD99L2, SRA1, SH2D4A, RGS3, DPY19L2, IL4R, PRH1, DAB2, YWHAG, EFHD1, SEC14L2, ANKRD52, DENND11, KLF8, ZNF689, NAIF1,
OTULIN, PAF1, DOK4, PHF19, DUSP7, SKA1, PTGR2, TSPAN13, TBC1D13, SANBR, TAFAZZIN, CERS6, BDP1, CDCA7, OLFML3, UGT3A2, DSP, FBXO22, ANAPC4, GEMIN6, PPP1R14A, TIA1, ODAD3, ZSCAN23, SAT2,
ACER2, RABEPK, SIRT7, STXBP4, MYO5B, GPR161, ATM, PDZD4, RAB9A, PGAM5, MRM2, ZSCAN21, SSBP4, TRIM52, MRPS11, PRPF18, ARHGAP28, PRR5L, ROR2, GPRIN2, AEN, PRPF8, SSH1, CAPS2, MCTP1,
IKZF4, SF3B5, APEH, POLH, IDH1, KANSL1, GTPBP6, TRIP11, NDFIP2, GRIA4, SLC60A2, DNAJC16, ATAD2B, NHLRC2, RABL3, ARHGEF2, PRUNE1, GPSM2, SELENOH, PBK, FLAD1, RPGRIP1L, ESRP1, PSPH, CCNL1,
AGK, ADNP, ZNF76, PARVB, PIGU, ZC4H2, MSL1, PRDX6, TSLIG1, GBF1, ARV1, SOX5, ZCCHC3, MAP3K1, NDUFB5, EXOC5, ADA, USF2, ELK4, MIB2, RAB11FIP4, DNAJA3, TCEAL2, WDR36, MAST2,
DCUN1D2, VPS37B, FLVCR1, EGLN2, WDTC1, XKR4, OBSL1, PHF8, EMC10, DPAGT1, EEFSEC, LETMD1, TIPE3, MFSD8, PTBP1, GPBP1L1, CASC3, NRXN3, STON2, FOXN2, ART5, NEDD1, ZNF738, RPS12, RPF2,
SMURF2, BCAP31

Gene set: RPS10
ribosomal protein S10. Ribosomes, the organelles that catalyze protein synthesis, consist of a small 40S subunit and a large 60S subunit. Together these subunits are composed of 4 RNA species and approximately 80 structurally distinct proteins. This gene encodes a ribosomal protein that is a component of the 40S subunit. The protein belongs to the S10E family of ribosomal proteins. It is located in the cytoplasm. Variable expression of this gene in colorectal cancers compared to adjacent normal tissues has been observed, although no correlation between the level of expression and the severity of the disease has been found. As is typical for genes encoding ribosomal proteins, there are multiple processed pseudogenes of this gene dispersed through the genome. Alternate splicing results in multiple transcript variants that encode the same protein. Naturally occurring read-through transcription occurs between this locus and the neighboring locus NUDT3 (nudix (nucleoside diphosphate linked moiety X)-type motif 3).[provided by RefSeq, Feb 2011] (NCBI Entrez Gene Database, 6204)
